Gene list: K562 SELISISTAT 10NM 24H
Species: Homo sapiens
Database: Enrichr library Sciplex Drug Perturbation Signatures 2025
Set type: genes differentially expressed after treatment with a drug or compound
Resource: https://jaspar.elixir.no/

Up-regulated or higher (498):
AARS1, ACADVL, ACER3, ACOT7, ACSM3, ACTN4, ACTR2, ADAMTSL4, AFG2A, AGO1, AGO3, AHCYL2, AIG1, AKAP12, AKR1A1, ALDH1A1, AMFR, ANAPC5, ANGPT1, ANKS6, ANXA2, AP2A1, AP3B1, APBA2, APOC1,
ARFGEF1, ARHGAP24, ARHGAP42, ARID3A, ARID4B, ASH1L, ASXL1, ATAD2, ATM, ATP11C, ATP2B4, ATP5MC2, AUP1, AXIN1, B3GALNT2, BABAM2, BACH2, BARD1, BCL2L1, BCR, BIRC5, BRD4, BRIP1, BTBD9, CALN1,
CALR, CAMTA1, CANX, CASS4, CAVIN1, CAVIN2, CBFA2T3, CBX3, CCDC7, CCNI, CCNT1, CD151, CD2AP, CD44, CD53, CD63, CDC42BPA, CDC73, CDCP1, CEBPZOS, CEP290, CEP295, CEP350, CEP83, CFAP20DC,
CFAP299, CGGBP1, CHAF1A, CHD4, CHML, CLASP2, CLIC4, CLOCK, CLSPN, CLSTN1, CNST, CNTNAP2, COQ4, COX8A, CPPED1, CPSF6, CRKL, CSDE1, CTBS, CTTN, CUL5, CUX1, CYBA, DAND5, DCUN1D4,
DDX50, DDX52, DDX56, DECR1, DESI2, DGCR8, DHCR7, DIP2A, DMWD, DNA2, DNAJA3, DNAJC11, DNAJC6, DST, DTL, DYM, DYNC1LI2, E2F3, EEA1, EHBP1, EHMT1, EIF3A, EIF4B, EIF5AL1, ELOB,
ENSA, EPHB4, ERAP1, ERGIC1, ETF1, EVI5, EYA3, FAM193B, FAM222B, FASN, FBH1, FER, FKBP14, FLNB, FLNC, FNBP1, FRYL, FTL, GAB2, GATA1, GCLM, GET1, GFM1, GOLGA2, GOLGA3,
GOLGA4, GPATCH8, GPBP1, GPC5, GRB2, GRIN2D, GTF2I, H2AC6, HAUS2, HDHD3, HERC3, HIC2, HMG20A, HS2ST1, HSPA9, HUWE1, IARS1, IDH1, IMMP2L, IST1, ITFG1, ITGA5, ITM2A, ITSN2, JMJD1C,
KAT6A, KDM4B, KEL, KHDRBS1, KIAA1958, KIDINS220, KIF13A, KIF18B, KIF20B, KIF2A, KIF2C, KIF5B, KLHDC10, KLHL18, KLHL23, KPNA6, KPNB1, KRT18, KRT19, KTN1, LAPTM4B, LASP1, LDLR, LIMA1, LIMS1,
LIN54, LPIN2, LRIF1, LRP10, LRPPRC, LSG1, LSM7, LYN, MAP2K5, MAP3K5, MAP7, MARCHF6, MARK2, MARK4, MAT2B, MBNL1, MBTPS1, MECR, MED13, MED13L, MFGE8, MFSD11, MINK1, MKI67, MLLT10,
MORC3, MOSMO, MPG, MTDH, MUSK, MYH10, MYO1D, MYO1F, MYO9A, MYO9B, NAA25, NALF1, NBEAL1, NCAPG2, NCOR1, NDRG3, NFATC2IP, NFE2L2, NIPBL, NIPSNAP2, NKTR, NOP14, NPLOC4, NPRL3, NQO2,
NSD2, NSD3, NSUN6, NT5C2, NUDT3, NUP133, NUP54, OCIAD1, ODR4, OGA, P2RX1, PA2G4, PAFAH1B1, PAN3, PCSK6, PDS5B, PFKP, PHACTR4, PHF3, PHIP, PHTF2, PIK3CB, PITPNA, PKM, PLEKHA5,
PLEKHB2, PNISR, POLR1A, POLR2B, POLR2E, PPFIA1, PPIB, PPM1F, PPP1R10, PPP1R9B, PPP2CB, PPP2R2A, PPP2R5E, PPP4R2, PPP6R3, PRAME, PRELID2, PRIM1, PRKAR2A, PRKCB, PRKD2, PRKDC, PRR16, PRRC2B, PRRC2C,
PSMD14, PSPC1, PTGES3, PTH2R, PTPN1, PTPRA, PTPRS, PUM3, QSER1, RAC2, RAD51B, RAN, RAP1B, RBM25, RBMX, RC3H2, RCC1L, RERE, RESF1, RNF213, RNF34, ROCK2, RPAP2, RPL13A, RPL14,
RPL15, RPL23, RPL27, RPL30, RPL32, RPL37, RPL5, RPL9, RPLP0, RPLP1, RPLP2, RPRD2, RPS16, RPS23, RPS27A, RPS29, RPS3, RPS5, RPS9, RPSA, RRP12, RRP1B, RSF1, RSL1D1, RSRC2,
SAMD1, SAMHD1, SASH1, SCAF8, SCAMP2, SCAMP4, SCFD1, SDHB, SEC31A, SEPTIN6, SEPTIN7, SETD5, SETX, SFMBT2, SFTPA2, SH3GL1, SIPA1L1, SIPA1L3, SLC23A1, SLC25A15, SLC25A2, SLC25A37, SLC27A2, SLC2A3, SLC35E1,
SLC7A5, SLMAP, SMC4, SMC5, SMURF1, SNRPD2, SNX14, SNX4, SON, SOS2, SOX6, SPCS3, SPIDR, SPTLC2, SQSTM1, SRBD1, SREBF1, SREBF2, SRGN, SRPK2, SSBP3, SSR1, ST3GAL2, STAM, STAT3,
STAT5A, STAT5B, STK17B, STK35, STK38, STON2, STRIP2, STRN, STX3, STXBP5, SUGP2, SYCP2L, SYMPK, SYNCRIP, TAC4, TAF15, TAF1D, TAF5L, TAOK1, TAX1BP1, TBL1XR1, TCERG1, TENT4A, TET1, THOC1,
TIMM17A, TIMP1, TLK1, TM9SF3, TM9SF4, TMC6, TMED3, TMEM135, TMEM181, TMOD3, TMPO, TMSB10, TNPO1, TPR, TRAPPC10, TSC22D1, TTBK2, TTC7B, TTLL3, TUBA1B, TUBB, TULP3, TXNRD1, TXNRD2, UBAP1,
UBE2D2, UBE2L3, UBXN8, UGGT1, UGGT2, UNC13D, UNC45A, UPF2, UPF3B, UQCRH, USP34, USP49, USP7, USP9X, UVRAG, VAPA, VCP, VDAC2, VIM, VPS13C, VTI1A, WAC, WDFY3, WDR33, WDR37,
WNK1, WSB1, WT1, WWOX, XRN2, YIPF4, YME1L1, YWHAE, ZBTB35, ZBTB7A, ZFPM2, ZKSCAN1, ZNF106, ZNF124, ZNF169, ZNF207, ZNF248, ZNF43, ZNF652, ZNF780B, ZNF789, ZNF804B, ZYG11A

Down-regulated or lower (497):
AAK1, ABCC5, ABL2, ACACA, ACO2, ACOD1, ADD3, ADGRV1, AFF1, AGAP1, AGPAT4, ALDH1A2, ALDH1L2, ANAPC16, ANK1, ANK3, ANKIB1, ANKRD17, ANKRD28, ANKS3, AP2B1, APBB2, APRT, ARFGAP2, ARHGAP11A,
ARID2, ARL15, ARRB1, ASAP1, ASCC3, ASPM, ATF7IP2, ATIC, ATOSA, ATP13A3, ATP1B3, ATP2A2, B4GALT5, BAZ1B, BCAS3, BCAT1, BCAT2, BICRAL, BIRC6, BRIX1, BTBD1, BZW2, CAPZB, CASP8AP2, CBFA2T2,
CCDC91, CCND3, CD46, CDC27, CDC45, CDK13, CDK8, CDKAL1, CELF1, CENPP, CEP152, CEP192, CEP57, CEP85L, CFAP161, CHD1, CLN6, CLTCL1, CMSS1, CNKSR3, CNNM2, CNOT10, COG6, COPA, COX5A,
CPEB3, CPED1, CPQ, CREB3L2, CSE1L, CSNK1A1, CSNK1G1, CTBP2, CTNNAL1, CTNNBL1, CUL2, CYB561, CYB5R3, DAPK1, DARS1, DBT, DCAKD, DDX46, DDX55, DENND1A, DLG5, DLGAP3, DMAC2L, DNAJC7, DOCK11,
DTNBP1, ECHDC1, EFTUD2, EIF3H, EIF3J, EIF4G2, ELOVL5, ELOVL6, ENOX2, EPB41, EPS15L1, ERI1, ERN1, ESR1, ESYT2, ETNK1, EXOC4, EXOC6, EXOSC7, EXT1, EZH2, EZR, FAF1, FAM135A, FAM13A,
FAM168A, FAM20B, FAM241A, FAR1, FASTKD1, FBXL17, FBXO28, FBXO42, FBXW11, FBXW7, FHIT, FKBP5, FN1, FNDC3A, FNIP2, FOXK2, FOXO3, FOXP1, FSCN1, FXN, FYCO1, G3BP2, GAN, GATA3, GCN1,
GFOD1, GFPT1, GIGYF2, GMDS, GMPR, GMPS, GNGT1, GNPDA1, GPATCH4, GPBP1L1, GPCPD1, GSE1, GSR, GTF3C2, GTPBP10, H4C8, HBG2, HBZ, HDAC1, HDAC8, HECTD1, HELZ, HEPH, HERC2, HIP1,
HLCS, HLTF, HMGCL, HNRNPC, HNRNPD, HNRNPLL, HP1BP3, HSPB1, HYCC1, IDE, IFT81, IGF2BP3, IGFBP5, IL27RA, ILRUN, IPO7, ISG20L2, ITPRID2, JAK2, JARID2, KANSL1, KAZN, KCNAB2, KDM5B, KIF4A,
KLF3, KLHL20, KMT2C, KMT2E, KPNA1, KSR1, L2HGDH, LARP4B, LCOR, LCORL, LDAH, LEPROT, LETMD1, LIAS, LIN9, LMNA, LNX1, LOC112694756, LONP2, LPCAT3, LRBA, LRP12, LRP5, LRP8, MAML2,
MAN1A1, MAP1B, MAP3K3, MAP3K7, MAP4, MAP4K4, MAPK1, MAPK14, MARK3, MCEE, MECP2, MED12, METTL16, MGAT5, MGST3, MIA3, MICAL3, MKNK2, MMS22L, MOB3B, MPZL1, MRPS18B, MRPS27, MTERF1, MTF2,
MTMR1, MVD, MYCBP2, MYO18B, MYSM1, NAA15, NBAS, NCAM2, NCOA4, NDE1, NEDD4, NEDD4L, NEK1, NFE2, NFIA, NGLY1, NIBAN1, NLN, NMU, NOC2L, NOL9, NOP56, NOP58, NR2C1, NR6A1,
NRAS, NSD1, NSMAF, NSMCE2, NSUN4, NT5C3A, NT5DC3, NUP107, NUP160, NUP210, NUP214, OSBPL3, P4HA1, PACS1, PANK3, PARD3B, PARK7, PCSK7, PDCD10, PDIA5, PDLIM5, PDS5A, PDXDC1, PHC3, PHKB,
PIAS2, PICALM, PIP4K2A, PKIB, PLCL1, PLD3, PLEC, PLEKHM2, PLSCR1, PMEPA1, PPA1, PPA2, PPP2R5C, PPP6R2, PRKAR2B, PRKCA, PRMT3, PRPF40B, PRR14L, PSMD5, PSME4, PTK2, PTPN12, PTRH2, PXDN,
QKI, RAB11FIP1, RAB3GAP1, RAB3GAP2, RABEP1, RABGAP1L, RABL6, RAD23A, RALGAPB, RANBP1, RANBP9, RAPGEF2, RBBP7, RBBP8, RBM26, RBM39, RELN, RHD, RHOBTB3, RIC8B, RILPL1, RIPOR3, RNF157, RNF216, RNF217,
RORA, RPL28, RPRD1B, RPS10, RPS4X, RPTOR, RSL24D1, RTF1, RUBCN, RUNX1, RUSC2, SAMD4A, SATB2, SCAF11, SCMH1, SDC3, SEC11A, SEC24D, SEC63, SEL1L3, SENP6, SERBP1, SETD2, SFXN5, SGO1,
SHTN1, SIK3, SIL1, SINHCAF, SLC16A1, SLC1A5, SLC25A13, SLC25A21, SLC2A13, SLC38A1, SLC38A9, SLC39A3, SLC71A2, SLC7A6, SLCO2B1, SLF2, SMARCC1, SND1, SNX8, SNX9, SORBS1, SORCS1, SOS1, SPIRE1, SPOP,
SPOPL, SQLE, SS18, SSB, SSBP2, ST3GAL3, ST6GAL1, STIM2, STRBP, STRN3, STT3B, STX5, STXBP4, SUSD1, SUSD6, SYTL2, TACC3, TAF3, TAF4, TAF4B, TAGLN2, TANGO2, TANGO6, TASOR, TBC1D14,
TBC1D32, TBCD, TCEA1, TENM1, TENT4B, TFR2, THOC2, THRB, TIAM2, TMBIM6, TMED8, TMEM164, TMEM165, TMEM245, TMEM41B, TMEM63B, TNKS, TNPO2, TNPO3, TOR1AIP2, TP53BP2, TPCN1, TRAPPC9, TRPM7, TSC22D2,
TSG101, TSLIG1, TSPAN5, TTC3, TTC9C, TTF2, TUBA1C, TUBD1, TUT4, TYW1, TYW1B, UBE2D3, UBE2O, UBE3A, UBE3C, UBE3D, UBE4B, UBR1, UBR2, UBR4, UBR5, USP15, USP47, VCL, VPS13B,
VPS72, VRK2, VWDE, WDFY1, WDFY2, WDR44, WRN, XPO4, XPR1, XRCC5, YWHAG, YY1AP1, ZC3H3, ZC3HC1, ZCCHC10, ZDHHC20, ZFAND3, ZFR, ZNF217, ZNRF2, ZRANB3, ZYX
